BRD-K06792661_Narciclasine_A375_6.0_h_10.0_um
Homo sapiens, Harmonizome dataset LINCS L1000 CMAP Signatures of Differentially Expressed Genes for Small Molecules

Set type: small molecule perturbation
Association: gene-small molecule associations by differential expression of gene following small molecule perturbation
Measurement: gene expression by L1000 assay

Increased expression (181):
INSIG1, TSC22D1, RLF, IGF2BP2, KHDRBS1, TIPARP, IFI27, BRD2, CCNL1, ADM, RGCC, KDM6A, KLF6, ELF1, EZR, IER2, FOS, HBEGF, H2BC12L, RBM34, PRDM2, DUSP10, MCL1, GEM, MED17,
RSRC2, SPAG9, CHMP1B, RHOB, AKAP8L, THUMPD2, EGR3, EGR1, TAF1D, IER3, ARID4B, CHIC2, MAFF, FOSB, UBE2H, H4C8, ZNF24, ZC3H12A, DAAM1, EFNB2, CLK4, HES1, SAT1, KLF2, JUN,
GADD45B, SRSF11, GLS, ODC1, H2BC5, SOX9, ICAM1, CCNB1IP1, CD55, CDKN2AIP, H2BC9, SLC12A2, BIK, H3C10, PLK2, RCBTB2, CITED2, TXNL4B, HBP1, H2BC4, PHLDA1, ZNF274, NR4A2, VNN1, PIK3R3,
TOGARAM1, KLHL24, ISG20, ARHGAP29, RGS1, NR4A1, ZFAND5, MAPRE2, ODR4, H2BC7, SIRT1, H2BC10, PTGS2, PTBP2, TXNIP, CCN2, RBM39, JUNB, KRT23, OGA, KLF4, H2AC17, TEX10, CXCL8, KDM6B,
H2BC6, IGFBP3, YTHDC1, IER5, CDKN1A, ZFP36, WSB1, GTF2B, CD24, ZC3H15, GADD45A, TKTL1, TRMT13, FNBP4, TUFT1, SERPINB2, TNFRSF12A, RNMT, RRP12, RIOK3, H1-2, SREK1, DDIT3, FAM53C, PTP4A1,
LDLR, HMGCS1, ZBTB10, ETS1, CHD1, JMJD1C, ARID5B, TNFAIP3, AKIRIN1, 1060P11.3, CCN1, RELB, PMAIP1, ZFP36L2, TFB2M, SCAF8, JUND, DNAJB1, PELI1, DYRK3, DUSP1, RAB5A, VTCN1, SLC19A2, TNC,
ZNF410, CCL20, SRSF7, H2BC21, BTG2, KDM5B, CYP1A1, F2RL1, H1-0, PPP1R15A, USP15, SLC25A36, BAZ2B, EMP1, PHLDA2, NFKBIA, NR4A3, PIK3C3, EFNA1, H2AC6, DUSP8, TSC22D2, H2AC8, OSER1, MAP1LC3B,
H2AC14, ATF3, H2BC12, H2BC8, DHRS2, IFRD1

Decreased expression (122):
- AARS1 (alanyl-tRNA synthetase 1)
- ABCC4 (ATP binding cassette subfamily C member 4 (PEL blood group))
- ADCY9 (adenylate cyclase 9)
- AKR1C1 (aldo-keto reductase family 1 member C1)
- AKR1C3 (aldo-keto reductase family 1 member C3)
- ALDH3A1 (aldehyde dehydrogenase 3 family member A1)
- ALDH3A2 (aldehyde dehydrogenase 3 family member A2)
- ANXA4 (annexin A4)
- ATP2A2 (ATPase sarcoplasmic/endoplasmic reticulum Ca2+ transporting 2)
- AUTS2 (activator of transcription and developmental regulator AUTS2)
- AXL (AXL receptor tyrosine kinase)
- B3GNT1
- B4GALT5 (beta-1,4-galactosyltransferase 5)
- BASP1 (brain abundant membrane attached signal protein 1)
- C1QB (complement C1q B chain)
- CA12 (carbonic anhydrase 12)
- CAMKK2 (calcium/calmodulin dependent protein kinase kinase 2)
- CARM1 (coactivator associated arginine methyltransferase 1)
- CBS (cystathionine beta-synthase)
- CCNA2 (cyclin A2)
- CCND1 (cyclin D1)
- CCNF (cyclin F)
- CCR1 (C-C motif chemokine receptor 1)
- CCR5 (C-C motif chemokine receptor 5)
- CD14 (CD14 molecule)
- CD163 (CD163 molecule)
- CERK (ceramide kinase)
- CLCA4 (chloride channel accessory 4)
- CPOX (coproporphyrinogen oxidase)
- CRIM1 (cysteine rich transmembrane BMP regulator 1)
- CYB5R3 (cytochrome b5 reductase 3)
- CYP4B1 (cytochrome P450 family 4 subfamily B member 1)
- DAG1 (dystroglycan 1)
- DEFB1 (defensin beta 1)
- DKK1 (dickkopf Wnt signaling pathway inhibitor 1)
- DNPH1 (2'-deoxynucleoside 5'-phosphate N-hydrolase 1)
- DUSP4 (dual specificity phosphatase 4)
- DUSP7 (dual specificity phosphatase 7)
- EIF4B (eukaryotic translation initiation factor 4B)
- EIF4EBP1 (eukaryotic translation initiation factor 4E binding protein 1)
- ERBB3 (erb-b2 receptor tyrosine kinase 3)
- FAM20B (FAM20B glycosaminoglycan xylosylkinase)
- FCGBP (Fc gamma binding protein)
- FGFR3 (fibroblast growth factor receptor 3)
- FZD2 (frizzled class receptor 2)
- G6PD (glucose-6-phosphate dehydrogenase)
- GAS2L1 (growth arrest specific 2 like 1)
- GNA11 (G protein subunit alpha 11)
- HOXB7 (homeobox B7)
- HPGD (15-hydroxyprostaglandin dehydrogenase)
- ICMT (isoprenylcysteine carboxyl methyltransferase)
- IDH1 (isocitrate dehydrogenase (NADP(+)) 1)
- IDO1 (indoleamine 2,3-dioxygenase 1)
- IMPA2 (inositol monophosphatase 2)
- KANK2 (KN motif and ankyrin repeat domains 2)
- KAZN (kazrin, periplakin interacting protein)
- KBTBD11 (kelch repeat and BTB domain containing 11)
- KCNMA1 (potassium calcium-activated channel subfamily M alpha 1)
- KDELR2 (KDEL endoplasmic reticulum protein retention receptor 2)
- KEAP1 (kelch like ECH associated protein 1)
- KIAA0930 (KIAA0930)
- KRT18 (keratin 18)
- LBR (lamin B receptor)
- LMNB1 (lamin B1)
- LMNB2 (lamin B2)
- MAP1B (microtubule associated protein 1B)
- MCM2 (minichromosome maintenance complex component 2)
- MEGF9 (multiple EGF like domains 9)
- MRPL34 (mitochondrial ribosomal protein L34)
- MSRB1 (methionine sulfoxide reductase B1)
- NCOR2 (nuclear receptor corepressor 2)
- NETO2 (neuropilin and tolloid like 2)
- NME4 (NME/NM23 nucleoside diphosphate kinase 4)
- NQO1 (NAD(P)H quinone dehydrogenase 1)
- NR2F6 (nuclear receptor subfamily 2 group F member 6)
- NUP62 (nucleoporin 62)
- NXN (nucleoredoxin)
- OLFM4 (olfactomedin 4)
- PACSIN3 (protein kinase C and casein kinase substrate in neurons 3)
- PBK (PDZ binding kinase)
- PCNA (proliferating cell nuclear antigen)
- PDXK (pyridoxal kinase)
- PEBP1 (phosphatidylethanolamine binding protein 1)
- PGAM1 (phosphoglycerate mutase 1)
- PIMREG (PICALM interacting mitotic regulator)
- PIR (pirin)
- PLPP2 (phospholipid phosphatase 2)
- PODXL (podocalyxin like)
- PSAT1 (phosphoserine aminotransferase 1)
- PSCA (prostate stem cell antigen)
- PTGIS (prostaglandin I2 synthase)
- PTP4A2 (protein tyrosine phosphatase 4A2)
- RPL27A (ribosomal protein L27a)
- RPS11 (ribosomal protein S11)
- RXRA (retinoid X receptor alpha)
- SAC3D1 (SAC3 domain containing 1)
- SAP30 (Sin3A associated protein 30)
- SCGB2A1 (secretoglobin family 2A member 1)
- SEL1L3 (SEL1L family member 3)
- SEPTIN10 (septin 10)
- SEPTIN11 (septin 11)
- SET (SET nuclear proto-oncogene)
- SKP2 (S-phase kinase associated protein 2)
- SLC16A3 (solute carrier family 16 member 3)
- SLC26A2 (solute carrier family 26 member 2)
- SLC4A4 (solute carrier family 4 member 4)
- SLC7A1 (solute carrier family 7 member 1)
- SLC7A11 (solute carrier family 7 member 11)
- TBC1D16 (TBC1 domain family member 16)
- TBC1D2B (TBC1 domain family member 2B)
- TBL1X (transducin beta like 1 X-linked)
- TFDP1 (transcription factor Dp-1)
- TGM2 (transglutaminase 2)
- TLCD3A (TLC domain containing 3A)
- TMEM47 (transmembrane protein 47)
- TMEM97 (transmembrane protein 97)
- TUBB (tubulin beta class I)
- TUBG1 (tubulin gamma 1)
- VOPP1 (VOPP1 WW domain binding protein)
- WNT5A (Wnt family member 5A)
- WSB2 (WD repeat and SOCS box containing 2)
- XYLT1 (xylosyltransferase 1)
